# CPC004 HCC515 24H-y-27152-10.0

Organism: Homo sapiens
Source: Enrichr library LINCS L1000 Chem Pert
Set type: genes differentially expressed after treatment with a drug or compound
Resource: https://clue.io/

Up-regulated or higher (107):
- AAGAB (alpha and gamma adaptin binding protein)
- ABCA4 (ATP binding cassette subfamily A member 4)
- ABCB6 (ATP binding cassette subfamily B member 6 (LAN blood group))
- ABHD6 (abhydrolase domain containing 6, acylglycerol lipase)
- ACTL7A (actin like 7A)
- ADGRG1 (adhesion G protein-coupled receptor G1)
- ADRA2B (adrenoceptor alpha 2B)
- ADSL (adenylosuccinate lyase)
- ALDH3B1 (aldehyde dehydrogenase 3 family member B1)
- ASB4 (ankyrin repeat and SOCS box containing 4)
- ASPN (asporin)
- ATP6V0C (ATPase H+ transporting V0 subunit c)
- BCL7C (BAF chromatin remodeling complex subunit BCL7C)
- BFSP1 (beaded filament structural protein 1)
- C2CD5 (C2 calcium dependent domain containing 5)
- CACNA1I (calcium voltage-gated channel subunit alpha1 I)
- CCKAR (cholecystokinin A receptor)
- CCND2 (cyclin D2)
- CEP76 (centrosomal protein 76)
- CLCNKB (chloride voltage-gated channel Kb)
- CPD (carboxypeptidase D)
- CPSF4 (cleavage and polyadenylation specific factor 4)
- CRBN (cereblon)
- CXCR4 (C-X-C motif chemokine receptor 4)
- CYP2E1 (cytochrome P450 family 2 subfamily E member 1)
- DLD (dihydrolipoamide dehydrogenase)
- DTL (denticleless E3 ubiquitin protein ligase adapter)
- DVL1 (dishevelled segment polarity protein 1)
- DYNC1LI2 (dynein cytoplasmic 1 light intermediate chain 2)
- EHD2 (EH domain containing 2)
- FAM182B (family with sequence similarity 182 member B)
- FBLN2 (fibulin 2)
- GCLC (glutamate-cysteine ligase catalytic subunit)
- GFUS (GDP-L-fucose synthase)
- GGCX (gamma-glutamyl carboxylase)
- GNAI1 (G protein subunit alpha i1)
- GNB1L (G protein subunit beta 1 like)
- IFNA2 (interferon alpha 2)
- IFT122 (intraflagellar transport 122)
- IKZF1 (IKAROS family zinc finger 1)
- INF2 (inverted formin 2)
- INO80B (INO80 complex subunit B)
- INTS9 (integrator complex subunit 9)
- IPO7 (importin 7)
- IQGAP1 (IQ motif containing GTPase activating protein 1)
- ITGA4 (integrin subunit alpha 4)
- ITGB1BP1 (integrin subunit beta 1 binding protein 1)
- ITPKC (inositol-trisphosphate 3-kinase C)
- JPT2 (Jupiter microtubule associated homolog 2)
- KATNA1 (katanin catalytic subunit A1)
- KCNJ12 (potassium inwardly rectifying channel subfamily J member 12)
- KDM3A (lysine demethylase 3A)
- KLHL9 (kelch like family member 9)
- LOC100508797
- LRPAP1 (LDL receptor related protein associated protein 1)
- MAN2B1 (mannosidase alpha class 2B member 1)
- MAPK1IP1L (mitogen-activated protein kinase 1 interacting protein 1 like)
- MOG (myelin oligodendrocyte glycoprotein)
- MYCBP2 (MYC binding protein 2)
- NCR1 (natural cytotoxicity triggering receptor 1)
- NEU2 (neuraminidase 2)
- NPEPL1 (aminopeptidase like 1)
- NSDHL (NAD(P) dependent 3-beta-hydroxysteroid dehydrogenase NSDHL)
- OR10J1 (olfactory receptor family 10 subfamily J member 1)
- ORC1 (origin recognition complex subunit 1)
- OSBPL7 (oxysterol binding protein like 7)
- P2RY13 (purinergic receptor P2Y13)
- PARD3 (par-3 family cell polarity regulator)
- PAX4 (paired box 4)
- PCBD1 (pterin-4 alpha-carbinolamine dehydratase 1)
- PEBP1 (phosphatidylethanolamine binding protein 1)
- PGAM1 (phosphoglycerate mutase 1)
- PLCE1 (phospholipase C epsilon 1)
- PNP (purine nucleoside phosphorylase)
- POLR2I (RNA polymerase II subunit I)
- POU4F3 (POU class 4 homeobox 3)
- PPP1R14B (protein phosphatase 1 regulatory inhibitor subunit 14B)
- PPP2R5D (protein phosphatase 2 regulatory subunit B'delta)
- PRKX (protein kinase cAMP-dependent X-linked catalytic subunit)
- PRNP (prion protein (Kanno blood group))
- PRPF18 (pre-mRNA processing factor 18)
- RAD50 (RAD50 double strand break repair protein)
- RASA1 (RAS p21 protein activator 1)
- RBM48 (RNA binding motif protein 48)
- RBPMS (RNA binding protein, mRNA processing factor)
- REEP4 (receptor accessory protein 4)
- RPA1 (replication protein A1)
- RPL18 (ribosomal protein L18)
- RREB1 (ras responsive element binding protein 1)
- SERPINB13 (serpin family B member 13)
- SIGLEC8 (sialic acid binding Ig like lectin 8)
- SNX11 (sorting nexin 11)
- SOS2 (SOS Ras/Rho guanine nucleotide exchange factor 2)
- SPATA6 (spermatogenesis associated 6)
- SPICE1 (spindle and centriole associated protein 1)
- TAF1A (TATA-box binding protein associated factor, RNA polymerase I subunit A)
- TALDO1 (transaldolase 1)
- TANC2 (tetratricopeptide repeat, ankyrin repeat and coiled-coil containing 2)
- TBC1D1 (TBC1 domain family member 1)
- TCP11L1 (t-complex 11 like 1)
- TCTN1 (tectonic family member 1)
- TMEM132A (transmembrane protein 132A)
- TNFAIP8 (TNF alpha induced protein 8)
- TRPM3 (transient receptor potential cation channel subfamily M member 3)
- TXNRD1 (thioredoxin reductase 1)
- YME1L1 (YME1 like 1 ATPase)
- ZNHIT3 (zinc finger HIT-type containing 3)

Down-regulated or lower (52):
ABCC3 ABCG1 ACSL5 ACTB ADCY2 AIMP2 ARHGAP33 ARL2BP AURKA BABAM2 BMP2K BNC2 CACNB1 CALM1 CCL5 CDH13 CEP164 CHEK1 CPNE6 CRB1 DHRS2 DNPH1 DPT DPY19L2P2 EHMT1
EIF5A ETS2 FLOT1 GABRA4 GOLGB1 HBB HCN2 IPO13 KNOP1 NFIB NR2C2 NTRK2 NXT1 PPID PPIG PPP1R17 PSMB1 RASA1 RASGRF1 RMC1 SOX4 SZRD1 TMEM109 TMEM267 TNFRSF4
ZNF862 ZNF91
